Organism: Homo sapiens
Source: Harmonizome dataset LINCS L1000 CMAP Chemical Perturbation Consensus Signatures
Set type: small molecule perturbation
Association: gene-small molecule associations by differential expression of gene following small molecule perturbation
Measurement: gene expression by L1000 assay

Increased expression (261):
EIF4E RRP15 ATF1 KERA VEGFA RPL23AP7 TRAPPC13 DCAF17 AIRIM NABP1 PCNX4 BTBD8 TRPC4 NCKAP1 TAS2R16 TBC1D19 SCN1A RIT2 B3GALT2 APOBEC3B TMA16 TAC1 MED21 BRIX1 SMC5
TWF1 PAK1IP1 MINDY3 NCBP3 GABRG2 HERC3 SOCS5 OBI1 RAB7A BLTP3B DNAJB14 MAP4K3 MAP2K4 PHF14 RAB33B LIN7C AP1AR TMEM267 RPP40 SUPT7L UFM1 ACTR3 HMGN4 MAP4K5 PPM1B
KLHL20 ZNF236 VLDLR ZFX LRRTM4 ACP3 ZNF410 FZD1 SCN9A AIMP1 SUB1 SENP7 TMED7 SSX1 THAP10 CHMP3 THPO IL1A YRDC POPDC2 CDH18 SNX16 DTWD1 ACTR6 C10orf88
OR2B2 SCRN3 TBC1D9 FUBP3 CA10 RASAL2 PLK2 FAM204A GAS2 GREM2 ZNF184 TACSTD2 NGFR ZNF518A TENM1 ITGA1 CCDC91 NXT2 ACADSB TTBK2 SLC30A10 POLR3F GPN1 ARB2A MYL12B
TVP23B CCDC121 MORF4L1 SAMD4A IMPACT RRN3 H2AZ1 FBXO4 CENPQ LDLRAD4 TCEAL1 FERMT2 MICU2 MAGI2 KRT34 NKX3-1 ZNF140 NUP54 STRN3 YIPF4 ANAPC13 SCN11A DENR BBS10 DIAPH3
TASP1 MCF2 CRY1 BLZF1 EXOG TFB2M ZBED8 USP46 RFPL1S NUDT15 QTMAN KCNJ3 BDKRB1 PTPN11 SLC14A1 CMC2 KPNA5 ABCE1 ZNF45 GIN1 SMUG1 TUSC3 CILK1 NAA16 CORIN
C9orf40 MTMR7 CALCA COL4A1 EDNRA APPL1 HDAC4 ATG101 GPN3 NID1 ARHGAP6 SEC22A KCNAB1 RAB28 SLC25A16 RAN PGGHG NUP153 ARG2 LPAR1 ITGB1 SPOCK3 FZD7 ZNF280D CD247
GZMA ZBTB11 KRT38 MEAF6 HECW1 RBM28 AP5M1 NAV3 FERRY3 RNF5 TRPC1 MTERF3 TAS2R8 LYPLA1 BMP5 ARL1 STK32B RLIG1 WWP1 MAGEA1 SLC25A32 MAK16 KCTD3 URB1 B3GALNT1
GBP1 THNSL1 KLK2 ZNF468 PTBP2 XPOT CYP7A1 FBXL4 TDG SEPTIN10 LYRM4 PTRH2 FZD10 UBE2K IRF1 WDR45B UTP25 RPAP3 SMIM7 GLRX2 CRIPT NDUFAF4 HGF ZNF571 RP2
ATF2 DIMT1 DHX15 ACTL6A NXN RND3 CRISPLD2 PSPH SEMA3E ZNF804A UBE2N NHLRC2 KLK3 TBX3 IL1RAPL1 HCFC2 COPS3 IL26 KLF12 TRA2B PPP4R3B CPB1 STK3 FPGT TMED2
GUF1 ZFP37 CXCL13 ACSL6 BAG5 COL3A1 CALCB ATP5MJ ECT2 ECM2 SCN7A

Decreased expression (329):
BLTP2, PEX2, LIG1, DNAH6, TUBA4B, GIT1, PAQR6, CLPTM1, SUPT5H, LRCH4, AMBRA1, SNF8, CEP131, CEP250, CCNP, PPP6R1, SIRT6, TCOF1, IL3RA, RECQL4, GPR137, PKMYT1, PRRC2A, GAA, DNAI1,
LRRC41, UNC93B1, DBNDD1, WDR55, IL19, MKI67, DNAJA4, CGREF1, RIGI, TMED9, PSMD1, GRINA, LUZP4, GPRIN2, FAM153A, C1orf35, GNAI2, BLMH, NCR2, PIK3C2B, GFUS, TRIM25, GDPD2, MYBL2, RETSAT,
B4GAT1, HSF1, CTSD, SLC35C1, FAM222B, VAV1, GPX4, PA2G4, INPPL1, CXXC1, ZNF446, CYP4F12, KMT2A, HMX1, LAMTOR2, AMH, MYB, ASF1B, NF2, HNRNPA0, SFTPC, TNK2, BICRA, ZNF444, LILRB3,
REEP2, SIT1, RASL10A, KDELR1, TRPC2, INF2, GPC1, TIMP2, TUT1, CDT1, KIFC1, CLN6, CCDC40, TOP6BL, OGFR, SNRPA, CCT3, ITGA3, TEDC2, DLEC1, INTS1, COASY, CLCN7, MVP, GNB3,
POU2F1, PLPPR3, PRORP, AAAS, CPSF1, ERN2, SAMD4B, PSKH1, LMTK2, GRIK5, SH2D2A, RPS6KB2, SNRNP70, ZNF408, STX16, POU2F2, TELO2, SHFL, CHD4, SV2A, TUBG1, CBX6, SGK2, SLC26A6, POLDIP2,
NIPAL2, TRPC4AP, PTPN6, CD70, DIPK2B, HR, DNAH3, SFXN3, MAP2K2, MMP28, ABCB8, TMEM132A, MXD3, PAK4, POLG, PNPLA2, SF3B4, DNM1, SCAMP2, BBC3, TUFM, USH1C, CCL18, SLC67A1-AS, NUP188,
PPIG, XPC, HNRNPUL2, RNPEP, DCTN1, TOMM40, CTDP1, IL17RA, SF3B2, ATP5F1D, SRRM2, SIGLEC5, SART1, GH2, RASSF7, RASA4, IRF5, XRCC3, NPEPL1, ARFIP2, B3GNT4, CACNG5, SLC9A8, EVX1, AVPR1B,
CSK, RHOG, AAMP, KCNG2, FBXO41, PRDM12, DYRK1B, CDK2AP2, CHPF2, VCP, HMGA1, CELF1, PYY, GSK3A, RFX2, HDAC6, BCORL1, HNF1A, RAB5C, AMHR2, PPDPF, PRODH, NOS2, PRG3, RAB3A,
RNPEPL1, MCM7, CCDC9, TSNAXIP1, MORN1, SGTA, FOCAD, SH3BP1, PLCB2, SSTR4, AKR1A1, ATP13A2, OAZ2, MBOAT7, NDUFS8, NPLOC4, AURKB, PADI1, MNMIP1, U2AF1, MED9, WASF3, LRFN4, GPR143, ZNF286A,
PITPNM1, CARM1, HNF1B, PUM1, DCAF7, SETD1A, NADSYN1, DGKD, MAP3K11, AHCY, TCTN2, CAMKV, PML, GMIP, C2orf72, OTUB1, AP1G2, FLOT2, IFIH1, ACVR2B, MYBPC3, MAP1S, VEGFB, HERC5, RPL18,
PLA2G2D, MGAT4B, CLK2, BMX, MGAT1, ILKAP, RAD54L2, RUNDC3A, PRR14, CPEB1, ABCA3, CSNK2A2, PCDHGA9, PSMD4, RPL36, WIPF2, SEC62, PSMC4, POU5F1B, ZNF646, GNL1, NOS1AP, PSMD3, WDR62, SOX4,
UBE2S, OR3A3, ANKZF1, UCHL1, MAP4K1, DIDO1, LILRB1, SSH3, PLEKHM2, CFAP70, DTX3, NCOA6, XRCC1, SHARPIN, LRRC36, PLEC, SUPT6H, DENND6B, SYMPK, CHMP2A, HDAC11, NRDC, ABR, TMEM143, APH1A,
DOC2B, HCFC1, PRSS21, SNPH, UBN1, TNRC6B, JAK3, ZNF205, DCTN2, INCENP, ROS1, LMTK1, ZFTRAF1, WAS, ARID3B, POLD1, RAB3D, CST3, GORASP2, GPR107, RNF31, PTCRA, NINJ1, CIDEC, MMP14,
C11orf16, RAPGEF1, PRSS53, EPN1

Set: BRD-K04786080
